CRCGN017_MCF10A.WT.HP_24H:D19
Homo sapiens, Harmonizome dataset Carcinogenome Chemical Perturbation Carcinogenicity Signatures

2-aminofluorene 99.15 um perturbation at 24 h in MCF10A.WT.HP (Carcinogenome)

Set type: small molecule perturbation
Association: gene-small molecule perturbation associations by differential expression of gene following small molecule perturbation
Measurement: gene expression by L1000 assay

Increased expression (11):
- PPARG (peroxisome proliferator activated receptor gamma)
- COMP (cartilage oligomeric matrix protein)
- HBB (hemoglobin subunit beta)
- IKBKB (inhibitor of nuclear factor kappa B kinase subunit beta)
- HBA1 (hemoglobin subunit alpha 1)
- CEMIP2 (cell migration inducing hyaluronidase 2)
- KDM5B (lysine demethylase 5B)
- DHRS2 (dehydrogenase/reductase 2)
- TIPARP (TCDD inducible poly(ADP-ribose) polymerase)
- SNCA (synuclein alpha)
- SLC25A13 (solute carrier family 25 member 13)

Decreased expression (14):
UFM1, TUBB6, ITFG1, TARBP1, CD44, KIF20A, ERC2, HS2ST1, CREG1, GRHL2, REG1B, CDH15, GABRP, BPHL
